BRD-K83963101_MLN-8054_A375_24_h_1.11_um
Homo sapiens, Harmonizome dataset LINCS L1000 CMAP Signatures of Differentially Expressed Genes for Small Molecules

Set type: small molecule perturbation
Association: gene-small molecule associations by differential expression of gene following small molecule perturbation
Measurement: gene expression by L1000 assay

Increased expression (36):
1060P11.3, ACBD3, ADRB2, ATF3, BAX, CDKN1A, CDKN1C, CEACAM5, DDB2, DYRK3, EPB41L3, EZR, FADS1, FAS, FDXR, FIS1, GADD45A, GDF15, GPRC5A, H2BC12, H2BC12L, H2BC5, IER5, KIF20A, LIMCH1,
MID1, PURA, RPS27L, SESN1, TFF1, TMEM87A, TPD52, TRIM22, TSC22D2, ZMAT3, ZNF274

Decreased expression (54):
ACTG2, ADH1B, ANXA1, APOD, BAD, C1R, CD58, CD59, CSRP1, CSTA, CXCL12, CXCL5, CYP1B1, DCK, DMAC2L, DPT, DPYSL3, DSCC1, EIF5A, GAS1, GRWD1, HAT1, IGF1, IL17RB, IQGAP2,
ITM2A, KRT5, LAPTM4B, MCM6, MMP7, MT1E, MT1F, MT1X, NFIB, NR1H2, OPN3, PDGFRA, POLE2, PTN, RAMP1, RARRES1, RBP1, SERPINE2, SFRP1, SFRP4, SLC1A1, SORBS1, SPRED2, SPRY1, SRPX,
TFAP2B, THBS2, TPM2, TUBB2A
